# Meprylcaine

Organism: Homo sapiens
Source: Enrichr library LINCS L1000 Chem Pert Consensus Sigs
Set type: genes differentially expressed after treatment with a drug or compound
Resource: https://maayanlab.cloud/sigcom-lincs/#/Download

Up-regulated or higher (246):
ABAT, ACOX2, ADGRG6, AHCY, AK4, AKR1B10, ALG8, ANXA1, ANXA6, APOBEC3B, ARG1, ARPC5L, ATP6V1B1, AZU1, B4GALT5, BCHE, BNC2, BPI, BTG3, BTNL8, CA12, CA2, CALML3, CALML5, CAPN2,
CASP1, CCL4, CCNA2, CCNB2, CCND2, CCNF, CDC20, CDC45, CDK14, CDKN3, CEACAM8, CENPU, CEP57, CHL1, CIDEA, CKAP4, CKS2, CLC, CLEC11A, CLNS1A, CLTB, COL11A1, COL1A2, COL3A1, COL5A1,
COL5A2, CPNE1, CRELD2, CRIM1, CRNKL1, CST7, CTDSPL, CTSG, CTSV, CX3CR1, CXCL10, CYBB, CYP4F3, DCHS1, DCTPP1, DDAH1, DEFA4, DEFB1, DHRS2, DIPK1A, DLD, DLGAP5, DNAJA3, DNAJB4, DNAJC12,
DNM1L, DSC1, DSG1, DYNLT1, EIF1AY, EIF3F, EIF4E, EIF6, ELANE, ENAH, ERGIC3, F3, FBXO11, FCGBP, FGFBP1, FJX1, FST, GALNT1, GALNT10, GBP1, GBP2, GINS1, GINS2, GLRX5, GNA11,
GSS, HAL, HMBS, HMG20B, HMGCS1, HMMR, IDH3B, IFRD2, IMPA2, IMPACT, IMPDH2, INAVA, ITGA2B, ITGAM, ITGB3BP, IVL, KLF2, KLK10, KLK5, KLK7, KRT1, KRT10, KRT14, KRT23, KRT8,
LAMB1, LAMC1, LCN2, LMNB2, LRIG1, LRRC15, LSM7, LTF, LYPLA1, MAMLD1, MARCKS, MBOAT2, MCM6, MGAM, MICAL2, MPO, MRPL15, MRPS16, MS4A3, MUC5AC, NAT1, NID2, NKX2-2, NOL6, NPRL2,
NSD2, OLFML2B, OLFML3, OXTR, PAK1IP1, PBX1, PCK1, PCLAF, PCNA, PDZK1IP1, PEG3, PF4, PHF20, PLGRKT, PMM2, POLE3, POMZP3, POSTN, PPBP, PPIF, PPP4R1, PRG2, PTGER3, PTX3, PXDN,
PXMP2, RAB25, RAB5IF, RIN2, RNF138, RPL26L1, RPL36, RPP40, RRM1, RRM2, RRP12, RXYLT1, S100A12, S100A2, S100A7, S100A8, S100A9, S100P, SCAND1, SCG5, SCUBE2, SEH1L, SERBP1, SERPINB2, SET,
SLC2A4RG, SLC2A5, SLC37A4, SLC4A1, SNRPD1, SPAG16, SPARC, SPRR1B, SRC, STAB1, TCF7L2, TCN1, THBS4, TIMM13, TIMM8B, TIMM9, TKTL1, TM4SF4, TNFAIP6, TNS3, TOR1A, TPM1, TPX2, TRIP6, TSNAX,
TUBA4A, TUBB2A, TUBG1, TXNDC9, TYMS, TYRP1, UAP1, UBE2C, UBE3C, UCHL1, UROD, UTP14A, VCL, VNN1, VNN2, WASHC4, WT1, XK, ZC3H12A, ZNF512B, ZWINT

Down-regulated or lower (242):
ABCA8, ACTB, ACTG2, ADAMTS1, ADH1B, ADIRF, ADORA2B, AGR2, AKAP11, AKAP12, ALDH1A2, ALDOC, AMDHD2, ANGPTL4, ANO1, ANOS1, APLP2, APOD, ARG2, ARHGEF3, ARL4A, ARL6IP5, ASRGL1, ATP1B3, ATP8A1,
BCAT1, C3, C4BPA, CADM1, CAPG, CASP2, CCL18, CCL19, CCN1, CCN3, CD1E, CD55, CD99, CDKN1A, CDKN1C, CEACAM5, CFI, CH25H, CHI3L1, CHMP4A, CLU, CNPY3, CORO1B, CPM, CRK,
CST3, CTH, CTSH, CXCL2, CXCL5, CYP1B1, DDIT4, DIXDC1, DMBT1, DNAJB1, DNASE2, DPY19L1, DPYSL2, DRAM1, DST, EDEM1, EDNRA, EEF1A2, EGR2, EIF2S3, ENO2, ENPP2, EPHB2, ETS2, FABP5,
FABP6, FBLN1, FBP1, FBXL12, FBXL14, FBXO21, FOLR1, FOSB, FOXF1, GDF15, GEM, GK, GNAS, GOLT1B, GPC3, GPNMB, GPRC5A, GSN, GSTP1, HERPUD1, HMOX1, HSD11B1, HSPB8, HSPH1, HYOU1,
ID1, ID3, IFI30, IGFBP2, IGFBP5, IGFBP6, IL13RA2, IL1R1, INPP5A, INSIG1, INSM1, ITGA2, ITGBL1, ITPR1, KCNK3, KCNN4, KLHL24, LAMA3, LAMP3, LCP1, LGALS1, LGALS9, LOX, LPCAT1, LPXN,
LRRC37A3, LUM, LXN, MAGEB2, MAP7, MARCO, MCOLN1, MDK, MET, MGP, MID1, MKRN1, MMP7, MPHOSPH8, MSX1, MT1M, MYH11, NEFH, NPTX2, NPY, NR2F1, NR3C1, NR4A1, NUPR1, OPHN1,
PAFAH1B1, PALLD, PCSK1, PDE2A, PLA2G2A, PLCB1, PLIN2, PLPP3, PLXND1, PMP22, PNPLA6, POR, PPID, PROM1, PSAP, PTGDS, PTGS2, RARRES1, RBBP5, RBPJ, REG1A, RGCC, RIMS3, RNFT1, RPS6KA5,
RTN2, S100A10, S100A6, SCD, SCGB1A1, SDC2, SERINC5, SERPINA3, SERPINA5, SERPINF1, SEZ6L2, SFRP1, SFTPA2, SFTPB, SFTPC, SFTPD, SGK1, SLC12A2, SLC16A6, SLC1A4, SLC34A2, SLC38A1, SLC47A1, SLC7A11, SLCO3A1,
SLCO4A1, SORBS2, SPOCK1, SSR3, ST6GALNAC2, STC1, STX1A, SYT1, TAC1, TAGLN, TBX3, TCF7, TCIM, TGFBI, TGM2, TMEM131L, TMEM243, TMPRSS2, TMSB15A, TNFSF10, TPPP3, TRAF5, TRIM2, TSC22D1, TSPAN6,
TUBA1A, TXNIP, UBA1, UBXN7, UCP2, USP11, VIPR1, VLDLR, VOPP1, WIF1, ZKSCAN1, ZMAT3, ZNF318, ZNF430, ZNF589, ZNF652, ZNF721
